Organism: Rattus norvegicus
Source: Enrichr library DrugMatrix
Set type: genes differentially expressed in rat or human cells and tissues after a compound
Resource: https://ntp.niehs.nih.gov/drugmatrix/

Up-regulated or higher (345):
Abcb11, Abcc2, Abcc6, Abhd14b, Abhd8, Abi1, Acaa1b, Acaa2, Acadm, Acads, Acat1, Acd, Acox1, Acp2, Acsl1, Acyp1, Adh1c, Adi1, Adora3, Adsl, Ahcy, Akr1a1, Akr1c14, Akr1d1, Alb,
Amacr, Ankrd10, Apcs, Apoa5, Apoc1, Apoe, Arf5, Asic3, Atad1, Tat, Atp5mc2, Atp5pb, Atp6ap2, Atrn, Baat, Bag6, Banf1, Bmp1, Bola3, Bsg, Btf3, Bzw1, C1qa, C1qc, C4bpa,
C4bpb, C9, Calm3, Camk1, Canx, Ccdc43, Ccdc47, Ccl6, Cd14, Cd1d1, Cd302, Cd63, Cd74, Cdc42, Cdipt, Ceacam1, Cebpa, Cela1, Cept1, Ces1c, CES5, Cfi, Chrnb3, Cib2, Cldn3,
Clpx, Cltc, Cmpk1, Cnot10, Copz2, Cp, Cpb2, Cpt2, Crem, Crot, Crym, Csad, Csrp1, Ctbp1, Cth, Ctsc, Ctss, Cxcl12, Cxcl9, Cyb5a, Cycs, Cyp2c11, Cyp2c22, Cyp3a18, Cyp3a23-3a1,
Cyp7a1, Ddx1, Ddx27, Decr1, Dhtkd1, Diaph1, Dmac1, Dmgdh, Dnajb9, Dnase1l3, Dpyd, Dpys, Dram2, Dstn, Dus1l, Echs1, Eef1e1, Ei24, Eif4e2, Enpp1, Enpp2, Erp29, Etf1, Fabp1, Fabp7,
Fads1, Fam111a, Fbl, Fbp1, Fgb, Fkbp1a, Fn3k, Ftcd, G0s2, G3bp2, G6pc1, Galnt11, Gars1, Gc, Gckr, Gdi2, Gemin2, Gfm1, Ghdc, Gjb1, Glmp, Glod5, Glyatl2, Gne, Gpr21,
Gsta2, Gstm1, Gstt3, Gtf2b, Guk1, Gusb, Gypc, Hacl1, Hadhb, Hao2, Hck, Herpud1, Hmga2, Hnrnpk, Hoga1, Hp, Hsbp1, Hsd17b10, Hsd17b12, Hsd17b6, HSD3B, Hsd3b7, Hspe1, Htra1, Icam1,
Inhbe, Insig2, Isca2, Itih3, Jtb, Katnbl1, Kcna2, Kdelr1, Pnp, Kynu, Lamp2, Lcat, Ldhal1, Lgals8, LOC120101643, LOC679725, Lrig3, Lrpprc, Lsr, Maf1, Maob, Map2k1, Map2k5, Map4k3, Mbl1,
Mgat3, Mmp2, Mrfap1, Mrpl15, Mrps5, Msmo1, Mst1, Ndufa10l1, Ndufb2, Nek6, Ninj1, Nlgn2, Nlrp6, Nme6, Nnt, Npm1, Nr1h4, Nr3c1, Nsa2, Nt5e, Oaf, Orm1, Osgin1, Otc, P4hb,
Pabir1, Pbld1, Pdcd7, Pdia3, Pdia4, Pecr, Pemt, Perp, Pgk1, Pgrmc1, Pigr, Plg, Plrg1, Pmm2, Pnrc1, Pnrc2, Pold4, Popdc2, Ppp1cc, Prdx2, Prkag1, Psma2, Psma4, Psmd11, Psme2,
Ptpa, Pttg1ip, Puf60, Qprt, Rab29, Rack1, Rarres2, Rbp1, Rdh11, Rdh7, Retsat, RGD1561181, RGD1565889, Rpl10, Rpl10a, Rpl12, Rps11, Rps19, Rps6, Rpsa, Rrp7a, RT1-Da, Sc5d, Sdf2l1, Sdf4,
Sdhd, Sec11a, Sec11c, Sec23b, Sec24b, Selenbp1, Selenop, Sephs1, Sephs2, Serpina11, Serpina3m, Serpind1, Serpini2, Sert1, Shmt2, Slc10a1, Slc16a1, Slc22a1, Slc25a20, Slc25a25, Slc25a3, Slc25a30, Slc27a2, Slc2a2, Slc38a2,
Slc38a4, Slc40a1, Slco1a1, Smim14, Smpd1, Snrpel1, Snx3, Sod1, Sod2, Spcs3, Srsf11, Srsf5, Ssna1, Stat3, SULT1C1, Tent2, Tgfbr1, Timm13, Timm23, Tln2, Tm4sf4, Tm9sf1, Tmed10, Tmed2, Tmem14c,
Tmt1a, Tnfsf12, Tor1a, Tprg1l, Tram1, Trim27, Tsen15, Txnip, Ubl4a, Ugp2, Unc5a, Upb1, Vamp4, Vdac2, Vkorc1, Vps25, Vps51, Vtn, Wbp1l, Wbp2

Down-regulated or lower (255):
Nme3, Acss2, Ndufs7, Sptbn1, Ndufa3, Mat1a, Msrb1, Cstb, Acadl, Prdx4, Eif2s2, Smad5, Cmbl, Tmem176a, RGD1565157, Apoa1, Ssb, Gsta3, Kdelr2, Idi1, Emc3, Atp6v0b, Ran, Acp3, Hspa8,
Pxmp4, Mrps16, Mpc1, Acly, Acadvl, Rab5if, Cavin3, Etfb, Acta2, Zfp36l1, Spp2, Psme4, Slc66a2, Ubl3, Tacr1, Fbxw5, Ca3, Cox7a2l, Swi5, Comt, Hsd17b2, Eci3, Gamt, Optn, Tmem50a,
F10, Tst, Mgmt, Aadac, Cyp1a2, Serpina3n, Mpnd, Peli1, Rpl23, Psmb10, Psmc2, Sult1e1, Lypla1, Tmem208, Bkgd, Timm8a1, Mrpl32, Rps8, Pts, Tgoln2, Ndufs2, Nedd8, Apoa2, Mfsd2a, Gbe1,
Tmed7, Baz1b, Pxmp2, Sorbs1, Wfdc2, Lrp1, Cdc50a, Use1, Fetub, Bach1, Anapc11, Gck, Prdx1, Nrep, Ibsp, St3gal6, Rpl32, Ddc, Jade1, Hmgn1, Vrk3, Rps17, Adtrp, Enpep, Hypk,
Psmb4, Prodh2, Prph, Samm50, Copb2, Cyp2a2, Mtss1, Ndufv2, Txn1, Tmem256, Nipsnap1, Sar1b, Pgap6, Enpp3, Acox2, Nme2, Cxcl1, Tbca, Gnb1, Arl8b, Cops9, Uqcc2, Aox1, Vegfa, Sdhb,
Ndufaf8, Ttn, Dgat2, Cpt1a, Nit2, Mgat4b, Ufsp2, Serpina10, Amfr, Rhog, Grhpr, Srd5a1, Aldh3a2, Tm9sf2, Ppp1ca, Psmb7, Mbd3, Ubqln4, Urah, Gdf15, Gchfr, Slc38a3, Erlin1, Acsl4, Fcgrt,
Ndufa5, Cdip1, Ywhag, Timm10, Cyp2e1, Luc7l2, Pc, Rbis, Atp5mc3, Nptxr, Psmd13, Oas1k, Itpa, C3, Mrps33, Aldh6a1, Cpeb4, Nap1l4, C1h11orf58, Mgst1, Mtarc2, Cct2, Fth1, Rps20, Trpm7,
Sdc2, Mcee, Rpl35a, Lipc, Tsku, Sparc, Psmc1, Sub1, Mrpl43, Gk, Lamtor2, Mvk, Tnfrsf1a, Ephx2, Uba2, Hspb3, Mdh2, Park7, Alad, Pfdn5, Tspan31, Psmb3, Glul, Cul3, Chdh,
Prkd3, Zfand6, Uqcrh, Bnip3l, Pacc1, Adhfe1, Esd, Azgp1, Lamtor4, Pon1, Plbd1, Atp5f1c, Pmvk, Tpt1, Ptcd3, Fahd2a, Dio1, Ltap1, Tmem135, Itih4, Rps10, Mrpl16, Rpl39, Ppa1, Dhrs3,
Fmo5, Eif5, Rpl6, Rbbp7, Ece1, Taldo1, Eef1b2, Hadh, Rps3a, Ctsf, Atp5f1a, Rnf10, UGT1A6, Psme1, Mvd, Mif, Sult1a1, Ivd, Cyp51, Gch1, Prodh1, Rai14, Cdh1, Fads2, Cox7b,
Gnmt, Ndufb8, Selenof, Lhpp, Adra1b

Gene list: Amantadine-58 mg/kg in Water-Rat-Liver-0.25d
